# BRD-K87909389_alvocidib_BT20_3_h_1.11_um

Organism: Homo sapiens
Source: Harmonizome dataset LINCS L1000 CMAP Signatures of Differentially Expressed Genes for Small Molecules
Set type: small molecule perturbation
Association: gene-small molecule associations by differential expression of gene following small molecule perturbation
Measurement: gene expression by L1000 assay

Increased expression (17):
- USP7 (ubiquitin specific peptidase 7)
- FBN2 (fibrillin 2)
- DNAJC12 (DnaJ heat shock protein family (Hsp40) member C12)
- HOXC10 (homeobox C10)
- 1060P11.3
- MAN1A1 (mannosidase alpha class 1A member 1)
- MTSS1 (MTSS I-BAR domain containing 1)
- MAOB (monoamine oxidase B)
- TMEM158 (transmembrane protein 158)
- TMEM45A (transmembrane protein 45A)
- IGHD (immunoglobulin heavy constant delta)
- TPD52 (tumor protein D52)
- SRD5A1 (steroid 5 alpha-reductase 1)
- ETV1 (ETS variant transcription factor 1)
- ADCY9 (adenylate cyclase 9)
- HLA-DQA1 (major histocompatibility complex, class II, DQ alpha 1)
- PRKCA (protein kinase C alpha)

Decreased expression (26):
ARL4C, BAMBI, CANT1, CDC20, CDC25A, CDKN1B, CITED2, CNOT4, DNAJB1, DUSP4, EIF1AY, FOS, FZD7, HMOX1, IER2, IER3, IER5, KLF4, LTF, MAFF, PIP5K1B, RPS4Y1, SOX9, TFAP2A, TIPARP,
ZFP36L1
